SE-81-RI20_0.01uM
Homo sapiens, Harmonizome dataset NIBR DRUG-seq U2OS MoA Box Gene Expression Profiles

Dose=0.01uM (Novartis)

Set type: drug perturbation
Association: gene-drug perturbation associations by differential expression of gene following drug perturbation
Measurement: gene expression by RNA-seq

Increased expression (105):
GAPDH, RHOG, PPDPF, CDC20, PHPT1, MLF2, RPL18A, CST3, FAM50A, HSD17B10, BATF, SF3B6, SEC61A1, MPV17, MICOS13, SNRPB, RPL15, MFAP2, RPS15, SSC4D, TRIM56, NDUFA13, PSMD12, CRYAB, SNRPA,
RPS5, ARHGEF25, FADS2, EIF5AL1, PAFAH1B3, MTA3, VTA1, COX8A, TRMT112, KRT17, SSNA1, PFN1, APRT, UQCR11, NDUFB10, SNX8, GPS2, MCM4, LTBP4, TRABD, GSDMD, NDUFS7, HSPB1, HGS, DDIT4,
GNA12, KEAP1, NPLOC4, TBCB, CNN1, MCRS1, M6PR, BAIAP2, CTSA, CC2D1A, ROGDI, AP2S1, RNASEK, GPC1, PRAF2, UBTF, TIMM17B, LMNA, MVP, GPR137, LSM7, KRT81, ROMO1, MOV10, LYPLA2,
RNF145, NDUFA11, TPM2, OLFML3, DPM2, NDUFA3, HDAC5, FTL, AXL, UNC13D, SSR4, UBE2M, CAVIN1, KRT75, ASPSCR1, CDC34, PCBP2, RABAC1, RHOF, PLEC, SLC26A6, RPL37A, PIDD1, CSDC2, DIAPH1,
PPP4C, APEH, ARPC1B, LAMTOR1, PHLDA3

Decreased expression (306):
EEF1A1, WASHC5, NCBP2AS2, RAN, BNIP2, ILRUN, LYPD1, SFT2D1, RPS12, JPT1, SLC25A4, DTX2, RFK, TPT1, RAB5IF, HS6ST1, DCBLD2, BID, RPL27A, TXNL4A, FKBP3, RXYLT1, NPC2, MFF, UBE2E1,
MAGEA1, COLEC12, APOBEC3B, EIF2B1, COA4, TUBA1C, GNAS, PTMA, MSANTD3, TRIM5, ZBTB5, RPL10A, SEPTIN2, RPS23, MCTS1, C1orf216, MRPS7, CALM2, TOR1A, RPL11, SERF1A, PSMB4, EIF3I, NFKBIA, CHCHD1,
ATP5MC3, AMFR, RPL4, TBPL1, NUDT2, NSD3, TUBA1B, RPL3, MRPL46, SOD1, ARFGAP3, AZIN1, PIP4K2B, CEP76, RPL17-C18orf32, MTCH1, DDX5, STX6, RPS11, EIF1, TRMT5, SLC39A11, TNS1, LSM5, GART,
TSC22D1, NME1-NME2, XPO1, TMED9, VIM, RPS17, ANXA2, BNIP3L, ACTL6A, PRNP, MAGEA3, HBP1, EIF5B, RPL27, KLHDC10, OSBPL9, HSPA12A, PITPNB, GADD45A, YIPF1, MELK, RPS4X, KRT10, RPS16, RPL12,
WNT10A, ASB1, LGALSL, UQCRH, RRM2B, RPL23, NACA, MAGEA12, CCT6A, SNRPD3, TMA7, TRA2B, SEC61B, EIF2S1, PER3, DGUOK, STXBP1, CTBP2, RBL1, CGRRF1, EMC6, NUDT15, TMEM268, AFTPH, SYNJ2BP-COX16,
NOL11, CHMP2B, RPS27A, MSH2, DBI, EBNA1BP2, SGCE, RPL30, RPL36AL, HLA-B, MYCBP2, SLC25A17, NNMT, ARG2, RAB22A, RPL23A, SELENOK, ICE2, CHCHD2, COPS7A, MED4, TPM1, AMIGO2, EIF3L, SUMO2,
LAYN, HMGN3, FAM32A, MRPL33, RPS20, SRSF3, IPO7, NUDT5, RPS8, RPL7A, XPC, MAGEA4, HLA-F, HSCB, UBQLN1, PPA1, PINK1, PCID2, TNFAIP1, UQCRQ, PLPBP, NDUFAF8, TMEM107, GTF3C4, COPS9,
TOMM7, RIC8A, NDN, HSPE1, ANAPC1, SLC20A2, RNASE7, LAMTOR5, NHSL2, SUMO4, NPM1, VARS2, RPN2, BTF3L4, YBX1, BMPR2, SRSF7, RGPD8, MRPL41, ATMIN, HRNR, KCTD20, SAV1, COPRS, MAPK6,
GPC6, UBXN2B, TUSC3, TPD52L2, PTS, SEMA4F, UBE2Z, LAPTM4B, RPL8, CANT1, ZRANB1, PLPP5, RPUSD4, DNAJA1, RPL34, C1orf122, PRTFDC1, PRDX3, LUC7L3, ALDH9A1, SEC13, PEPD, SRP14, GOLGA3, PEA15,
POP7, RBPJ, DTX3, AQR, HEBP1, CTSL, ZNF239, LYRM1, PARK7, MDM4, EXOSC7, GNA13, NBEAL1, TRAF3, ZNF738, PNRC2, ST3GAL2, VDAC1, ST13, MCCC2, FYRD1, SHQ1, CTNNAL1, LRRC42, MT2A,
MAU2, SLC25A15, BOLA3, CDV3, TMEM200C, ZNF24, PROC, CMTM3, SCLY, SMC5, RPL14, TFDP1, KAT6A, DYNLL1, RBM8A, SLIRP, SLC35G1, MFAP1, EEF1B2, NBPF26, RAB32, SERTAD1, FBXW2, RPL32, SBDS,
GFOD2, ZNF766, PXMP2, TOR1B, PIGW, DHRS2, CBFB, NCBP1, ERMARD, ECI2, WDR81, PCLO, TCEAL8, NUP85, MPC2, SLC35F2, RNASEH2B, YTHDF3, DERPC, SSR1, RAB33B, MRPS14, ZSCAN18, LARP4, PPP3CA,
SKIL, SRSF2, RIN3, UXT, COTL1, YRDC
